BRD-K22127625
Homo sapiens, Harmonizome dataset LINCS L1000 CMAP Chemical Perturbation Consensus Signatures

Set type: small molecule perturbation
Association: gene-small molecule associations by differential expression of gene following small molecule perturbation
Measurement: gene expression by L1000 assay

Increased expression (12):
OR7C1 CD1A RRP12 ASIC1 CPED1 SSR2 ERBB2 NRIP3 RNF128 SCN1A CD1C CD1D

Decreased expression (17):
PLA2G4A, DNAJB6, MSH6, MAT2A, KLF3-AS1, PEPD, SYT11, CBR4, BTK, HSPB7, EIF4G1, GH1, MAP4K1, TLR4, GRB7, SLC75A1, ADGRL4
